# MW-MITF22

Organism: Homo sapiens
Source: Enrichr library LINCS L1000 Chem Pert Consensus Sigs
Set type: genes differentially expressed after treatment with a drug or compound
Resource: https://maayanlab.cloud/sigcom-lincs/#/Download

Up-regulated or higher (246):
ACP5, ADGRL2, ADORA2B, AK4, AKAP1, ALDH1A3, ALDH3A1, ALOX15B, ANPEP, AP1S1, ARHGAP32, ARL5A, ASAP1, ATAD2, ATP10B, ATP1A1, ATP6V1F, BAIAP2, BMP2, BOP1, BPIFA1, BTBD1, C1QBP, CADM1, CAMKK2,
CAPZB, CASP8, CCDC51, CCNA2, CCND1, CCNE2, CCNF, CCT2, CD59, CD9, CDC20, CDC25A, CDC37, CDCA4, CDH11, CFAP298, CHL1, CHN1, CNPY3, COL21A1, COL4A5, COLEC12, COPS7A, CRABP2, CTSC,
CXCL5, CYC1, CYP4B1, DDX39A, DKC1, DLST, DMAC2L, DNTTIP2, DUSP3, EEF1D, EIF3D, EIF3G, EIF4G1, EIF5A, ENC1, ENDOD1, EPHX2, EPPK1, EREG, ESRP2, EXOSC4, FABP5, FAM120A, FBL, FBXL12,
FEN1, FERMT1, FGFR4, FKBP10, FLNA, FOXC1, FXYD3, GABRP, GANAB, GAS1, GBP2, GCLM, GLT8D2, GPAA1, GPI, GPX1, GPX2, GRINA, GSR, GUK1, HMG20B, HNRNPA0, HNRNPAB, HSD11B2, ID3,
IFRD2, IGFBP2, IGFBP4, IL7R, IMPDH2, IRAK1, ITGA6, JAG1, KDELR1, KIF2C, KLF13, KLF5, KPNA2, LAGE3, LEPROT, LGALS3, LMO4, LTB, LYST, MAGEA12, MAGEA3, MAGEA6, MARCKS, MBOAT7, MCL1,
MCOLN1, MDK, ME2, MEX3D, MLXIP, MMD, MMP12, MMP19, MRPL15, MRPS12, MRTO4, MX2, MYBL1, MYCBP, MYD88, NBL1, NBPF10, NFATC3, NGRN, NOL6, NOP16, NOP2, NPIPB3, NPRL2, NQO1,
NR2F1, NR2F2, NRBP1, NRP1, NSMAF, NUP62, PALMD, PAPSS1, PBK, PDAP1, PDGFRA, PER2, PFN2, PHLDA1, PID1, PITX1, PKM, PLK1, PLXNA1, POLR1C, PPIF, PRDX2, PRR7, PRRX1, PUDP,
PUF60, RAB11FIP1, RAB20, RAB5C, RIOX2, RNF167, ROBO1, RPL10, RRM2, RRP8, RRS1, RSL1D1, S100A10, SATB2, SCGB1A1, SELENOP, SEMA3C, SERBP1, SFRP1, SFTPA2, SLC25A46, SLC52A2, SLIT2, SMYD2, SNAI2,
SOWAHC, SPATS2L, SPINK1, SPRR3, SRM, SRSF1, SRSF6, STAP2, STUB1, STX1A, SUCLG2, SUMO3, TCFL5, TCN1, TENT4A, TFB2M, TFF3, TFPT, TGFBR3, THAP11, THY1, TMED9, TMEM164, TMEM70, TMPRSS2,
TPBG, TPD52, TREM1, TRIB2, TRIP13, TRMT13, TSPAN5, TSPAN8, UBE2E3, UBE2G2, UBE2S, USP1, WDR3, WWTR1, XPO7, YWHAZ, ZNF124, ZNF232, ZNF266, ZNF395, ZNF586

Down-regulated or lower (246):
ECI1 MED21 HSPA5 SCD BCAT1 CFH LRP4 CDK7 FHL1 PXMP2 SCYL3 TMSB15A SCGB1D2 BAZ2B FOLR1 CEMIP DEPP1 TXNDC9 CYB5R1 NID2 ARMCX2 HMGCS1 CD200 TRAPPC3 CHN2
GPRC5A IGSF1 SLC7A11 HSPA1A FADS1 ARMCX3 NSG1 IGFBP6 AMDHD2 KBTBD11 PLXND1 LGALS8 CTH ICAM2 LIPG SLC1A1 PSAT1 SLC33A1 MAP7 CASP10 SORBS2 STOM SYT17 IDI1 TIPARP
SPOCK1 FBXO11 GLRX BEX1 SERPING1 PTGS2 FIS1 CLIC4 CD163 COX7A2 CITED1 NRCAM ASPN RBPMS SAR1B SPARC TYROBP MT1X LMO2 ELP1 HSP90B1 SOX11 PNMA2 LGALS1 INHBA
RTN1 FOS BHLHE41 SLCO4C1 CHI3L1 FADS2 MSLN PDGFC GALNT6 NPY1R CTSW SCD5 PAPSS2 PAIP1 GPRC5B ADGRG2 GJA1 GADD45B S100A8 XYLT1 PLK2 S100A7 ADM ARHGEF3 RAB9A
INSIG2 TUFT1 MTRR WFDC1 NXT2 ABLIM1 IFITM1 PROM1 APOC1 FGG CLEC2B C1QB HSPA6 SERPINB9 PKIG SLC17A3 MYO6 DDIT4 CD55 TCTA PPM1B CP XBP1 CFB JCHAIN
UGT2B28 MATN2 GGT1 ELMO1 QPCT FDFT1 APOD CHAC1 KCNJ16 VEGFA NEFM RDH11 HSPA13 PLA1A TNFSF10 EPCAM ORAI3 CSRP1 VEGFC MFAP5 SPINK2 ABHD4 NUPR1 MXRA7 ABCB1
DPYSL2 BGN WWOX THBS2 PSPH UQCRQ DNAJB9 RGS16 ADAMTS1 CDK2AP2 PHGDH SLC27A3 S100P SLC39A14 HDAC9 FCER1G PLCB3 DDIT3 CYBB ISG20 CD34 RGS10 ARMCX6 HERPUD1 RGS1
INSIG1 GALNT7 SDF2L1 CYP1B1 CCNG2 BASP1 NNMT ELOB SEMA6A GNG10 AGT TBPL1 BLNK HSPA2 PLAAT3 UFD1 OPHN1 PIR CDKN1A UAP1 PTHLH SLPI HMOX1 KLHL24 NUCB2
PLOD2 SCGB2A1 NKG7 STK38L HSD17B11 TENT5C ME1 GALC GRIA2 PLPP3 LAT2 KAZN KANK1 RGS5 ALCAM ARMCX1 COX7A1 IL2RG CRAT HSD17B7 CLIC3 HAPLN1 HSPB7 FDPS LARP6
ST18 MSMO1 RHOB TSHR C3 TENM1 SLC1A4 KDM5D PCP4 TSC22D1 CD14 CLDN5 ENPEP DHCR7 SEL1L3 COMP ENPP1 IGLL1 AGTR1 DNAJB2 SPEG
